CPC006 MCF7 24H-pimozide-10.0
Homo sapiens, Enrichr library LINCS L1000 Chem Pert

Set type: genes differentially expressed after treatment with a drug or compound
Resource: https://clue.io/

Up-regulated or higher (35):
ADH5, APOE, ARID4B, ASPH, BATF, BHLHE40, CA12, CACYBP, CBFA2T2, CCL25, CDH3, CEP76, CHRDL1, CIZ1, CLTA, CRTC3, CRY2, DLGAP4, DSG2, DYRK1B, EIF1AX, EP400, FMO2, GHR, GMNN,
GPRASP3, HESX1, MISP, NAXD, NOTCH1, NVL, PROS1, PTK2B, SLC27A3, SNCA

Down-regulated or lower (8):
- DPP6 (dipeptidyl peptidase like 6)
- ITSN1 (intersectin 1)
- TFDP1 (transcription factor Dp-1)
- FXYD3 (FXYD domain containing ion transport regulator 3)
- TIMM17B (translocase of inner mitochondrial membrane 17B)
- AMD1 (adenosylmethionine decarboxylase 1)
- EED (embryonic ectoderm development)
- HAMP (hepcidin antimicrobial peptide)
